Organism: Mus musculus
Source: Enrichr library RNAseq Automatic GEO Signatures Mouse
Set type: genes differentially expressed between conditions of a GEO RNA-seq study

Up-regulated or higher (250):
Mrgprf, Cd47, Slc24a3, Rpsa, Sardh, Grhpr, Retsat, Blvrb, Glrx, Cyp11b1, Itgb5, Thbs2, Hba-a1, Dnm3, Rpl38, Enpp3, Csf1, Sgsm1, Rps13-ps1, Tph2, Apobec1, Bicc1, Mrc2, Fads1, Cbx4,
Mvk, Arhgap24, Foxred2, Prcp, Ctla2b, Rps10, Adamts5, Adamts1, S100a4, Mgst2, Vipr1, Mylk, Ripk2, Slc25a39, Fdps, Nkx2-5, Rpl35, Orm1, Aebp1, Tesk2, Plin4, Mvd, Pabpc4, Rps18-ps6, Ccl9, Naa10,
Pltp, Prnp, Tle6, Rpl36, Cdt1, Srpx2, Tkt, Cav1, Ccn5, Rhox5, C1s1, Ccdc85b, Fah, Tspan18, Gm10275, Sgk1, Eif3f, Rpl27a, Il4ra, Angpt4, Rpl12, Ctla2a, Rdh10, Lrrn3, Smoc2,
Sord, Mpst, Rgcc, Lhpp, Ftl1, H2aj, Slc1a3, Pcx, Aprt, Rps15, Ivd, Prss37, Vegfd, Lrmda, Loxl3, Inhbb, Tmem53, Apbb1ip, Gm4332, Mmp19, Hsd11b1, Tap2, Rpl13, Cxcl12, Zfp503,
Xkr5, Epb41l1, Col4a6, Cela1, Eva1b, Ak4, Gm13889, Aoc3, Acadm, Ctxnd1, Tgm5, Il1rn, Fth1, Sod3, Parp10, Pde2a, Osbp2, Traf1, Dhrs3, Plpp3, Selenop, Fosb, Mocs1, Galnt18, Cxcl1,
Col12a1, Pdgfrb, Htra1, Mmp2, Abhd14b, Etfb, Grik2, Rps12, Acss2, Rpl35a, Pim1, Gsta2, Aldh2, Mcub, Hspb6, Rpl18a, Col6a1, Peg10, Rxra, Fgf7, Mgst1, Dlc1, Adam23, Htatip2, Emilin2,
Tgfbr3, Col6a3, Ddit4, Sqor, Hpgd, Fbln7, Ugt1a6a, Tvp23a, Smpd3, Gas1, C1rl, Ccl8, Enpp1, Vill, Magea8, Cldn34c1, Ephb6, Cmklr1, C1ra, Prg4, Rpl13a, Csf2rb, Dpm3, Chst1, Ndrg3,
Rapgef3, Serpinf1, Man1a, Acsl1, Sema4a, BC023829, Cd93, Tpm2, Ppm1l, Clca2, Osr1, H1f0, Rps26, Aim2, Itgb7, Cst3, Igfbp7, Fam20a, Apol10b, Dkk2, Adra1d, Fdxr, Steap1, Pmp22, Lmf1,
Gapdh, Rplp2, Rpl7a, Gsta4, Emilin1, Col6a2, RP24-388A6.3, Rpl18, Tap1, Mif, Rps2-ps10, Immp2l, Ksr1, Rassf2, Lpl, Rpl8, S1pr1, Adamts2, Cxcl5, Ccn1, Svep1, Atp8b3, Fyb1, Lmod1, Psmb9,
Fat4, Ccl2, Rps8, F3, Raet1e, Tmem86a, Sfrp2, Fos, Pex39, Ptgfr, Pgf, Ccl7, Cebpa, Gstm1, Aqp1, Mcc, Rps18-ps5, Slc15a3, Csad, Pold4, Olfml3, Apol8, Rps20, Aldh3a1

Down-regulated or lower (250):
2510009E07Rik 2610318N02Rik 5730409E04Rik A930003A15Rik AA414768 Abcc5 Abcg2 Ablim1 Acp3 Acta1 Actn3 Adamts4 Add2 Adgrg3 Aif1l Akip1 Akr1e1 Alkal1 Als2cl Angptl4 Ano1 Ano5 Anxa8 Ap2m1 Aplp1
Apobec2 Areg Arhgdib Armcx4 Artn Arvcf Atg9b AU021092 B4galnt1 BC025446 BC067074 Bcam Bcl3 Bdh1 Bean1 Bgn Brinp3 Btg2 C1ql1 C1qtnf3 Ca3 Cavin2 Cd200 Cd44 Cd80
Cgnl1 Chchd10 Chrd Chrna1 Chrnd Cldn3 Cln3 Cma1 Cmah Cobl Col18a1 Comt Coro2a Crabp2 Crkl Crmp1 Csrp3 Cthrc1 Cxadr D030025P21Rik Dbn1 Def6 Des Dnajb11 Dok7
Efs Eif4g1 Epha1 Epha4 Erfe Ero1b Etv1 Evc Evc2 F11r F2rl1 Fam167a Fgfr4 Flt1 Fmnl1 Fndc4 Frmpd1 Fuca2 G0s2 Galnt6 Gcnt2 Gm11427 Gm8113 Gpc2 Gpr137b
Grik5 Gzmc Gzmd Gzme Hecw2 Hephl1 Hes6 Heyl Hr Igf2r Igfbp3 Igfn1 Ildr2 Irak3 Jam2 Kbtbd7 Kif1a Klhdc8a Klhl22 Klhl23 Klhl24 Krabd3 Lama2 Lamb3 Larp4b
Lgals8 Lmo7 Lmod3 Lpar3 Lrrn1 Ly6e Lztr1 Mamdc2 Manba Map3k7cl Map4k4 Mapk1 Mb Mcm4 Mcpt1 Mcpt8 Mest Mogat2 Msln Mtr Myh1 Myh14 Myl1 Myl4 Myl9
Mylk2 Mylpf Myo18b Myog Myom2 Myrf Ndn Nherf2 Nicol1 Nid1 Nipsnap1 Nme4 Noct Nog Nphp4 Npnt Npr2 Nxf7 Nynrin Obsl1 Ogdhl Opn3 Pappa Pcdh20 Pfkp
Pgm5 Plau Plek2 Plxnb1 Pmaip1 Pnma8b Podxl Ppm1f Prickle3 Ptgis R3hdml Rab29 Rbm24 Reep1 Rgs2 Ripk3 Rnase4 Robo1 Scn5a Sdf2l1 Sec14l2 Serinc2 Serinc5 Serpinb9b Serping1
Sgcd Sgcg Slc13a5 Slc16a11 Slc16a3 Slc22a17 Slc2a10 Slc43a3 Slc7a4 Smim20 Smpx Snx18 Sp6 Spint1 St6gal1 Stard3nl Sting1 Sulf1 Synpo2l Syt11 Syt12 Sytl2 Tagln Tbc1d9 Tceal7
Tgif2 Tiam1 Tinagl1 Tmeff1 Tmem45a Tnik Tnnc1 Tnni1 Tnnt2 Tpd52l1 Trim44 Trim72 Tspan2 Ttn Txnip Ube2l3 Vav3 Wnt10a Wnt9a Wtip Zdhhc15 Zfp57 Zfp697 Zkscan8 Zmynd11

Set: Possible Complete Myostatin Excessive GSE124195 1
Study: GSE124195
